Organism: Homo sapiens
Source: Enrichr library LINCS L1000 Chem Pert
Set type: genes differentially expressed after treatment with a drug or compound
Resource: https://clue.io/

Up-regulated or higher (41):
- CYP2C9 (cytochrome P450 family 2 subfamily C member 9)
- ERGIC3 (ERGIC and golgi 3)
- CDHR1 (cadherin related family member 1)
- AKAP9 (A-kinase anchoring protein 9)
- PTK2B (protein tyrosine kinase 2 beta)
- ABCA1 (ATP binding cassette subfamily A member 1)
- SYNGR3 (synaptogyrin 3)
- ALG8 (ALG8 alpha-1,3-glucosyltransferase)
- GNL2 (G protein nucleolar 2)
- INO80B (INO80 complex subunit B)
- DTL (denticleless E3 ubiquitin protein ligase adapter)
- PLA2G2E (phospholipase A2 group IIE)
- FAM13B (family with sequence similarity 13 member B)
- PRKX (protein kinase cAMP-dependent X-linked catalytic subunit)
- GNL3L (G protein nucleolar 3 like)
- C2orf68 (chromosome 2 open reading frame 68)
- RNF34 (ring finger protein 34)
- ASS1 (argininosuccinate synthase 1)
- BAG3 (BAG cochaperone 3)
- SPRED2 (sprouty related EVH1 domain containing 2)
- GBE1 (1,4-alpha-glucan branching enzyme 1)
- FERMT2 (FERM domain containing kindlin 2)
- IPPK (inositol-pentakisphosphate 2-kinase)
- PCLAF (PCNA clamp associated factor)
- KLHL27 (kelch like family member 27)
- ODR4 (odr-4 GPCR localization factor homolog)
- DNAH3 (dynein axonemal heavy chain 3)
- GCAT (glycine C-acetyltransferase)
- BNC2 (basonuclin zinc finger protein 2)
- INVS (inversin)
- HSPH1 (heat shock protein family H (Hsp110) member 1)
- CASKIN2 (CASK interacting protein 2)
- EIF4EBP1 (eukaryotic translation initiation factor 4E binding protein 1)
- TP53BP2 (tumor protein p53 binding protein 2)
- P4HA2 (prolyl 4-hydroxylase subunit alpha 2)
- ATP2C1 (ATPase secretory pathway Ca2+ transporting 1)
- OSBPL7 (oxysterol binding protein like 7)
- PSORS1C2 (psoriasis susceptibility 1 candidate 2)
- LILRB3 (leukocyte immunoglobulin like receptor B3)
- ACOT7 (acyl-CoA thioesterase 7)
- CCND2 (cyclin D2)

Down-regulated or lower (60):
- ABCC2 (ATP binding cassette subfamily C member 2)
- ABCE1 (ATP binding cassette subfamily E member 1)
- ACSBG1 (acyl-CoA synthetase bubblegum family member 1)
- ACSF2 (acyl-CoA synthetase family member 2)
- ALDH2 (aldehyde dehydrogenase 2 family member)
- AMDHD2 (amidohydrolase domain containing 2)
- ANGPT2 (angiopoietin 2)
- API5 (apoptosis inhibitor 5)
- APRT (adenine phosphoribosyltransferase)
- ARL2BP (ARF like GTPase 2 binding protein)
- ATP6V0D1 (ATPase H+ transporting V0 subunit d1)
- AURKA (aurora kinase A)
- BCLAF1 (BCL2 associated transcription factor 1)
- CCDC25 (coiled-coil domain containing 25)
- CCDC81 (coiled-coil domain containing 81)
- CD27 (CD27 molecule)
- CDC14A (cell division cycle 14A)
- CDC14B (cell division cycle 14B)
- CDH6 (cadherin 6)
- CLN3 (CLN3 lysosomal/endosomal transmembrane protein, battenin)
- CNOT3 (CCR4-NOT transcription complex subunit 3)
- CNOT8 (CCR4-NOT transcription complex subunit 8)
- DECR2 (2,4-dienoyl-CoA reductase 2)
- DHRS2 (dehydrogenase/reductase 2)
- DNAJC6 (DnaJ heat shock protein family (Hsp40) member C6)
- DOCK6 (dedicator of cytokinesis 6)
- FAM53B (family with sequence similarity 53 member B)
- GNG11 (G protein subunit gamma 11)
- HNRNPA3 (heterogeneous nuclear ribonucleoprotein A3)
- IFT122 (intraflagellar transport 122)
- IGFBP1 (insulin like growth factor binding protein 1)
- IGFBP2 (insulin like growth factor binding protein 2)
- ISG20 (interferon stimulated exonuclease gene 20)
- ISL1 (ISL LIM homeobox 1)
- KIFC3 (kinesin family member C3)
- KLHL20 (kelch like family member 20)
- NABP1 (nucleic acid binding protein 1)
- NAV2 (neuron navigator 2)
- NCKAP1 (NCK associated protein 1)
- NPM1 (nucleophosmin 1)
- NPM3 (nucleophosmin/nucleoplasmin 3)
- NUP98 (nucleoporin 98 and 96 precursor)
- P2RY2 (purinergic receptor P2Y2)
- PIN1 (peptidylprolyl cis/trans isomerase, NIMA-interacting 1)
- PNLIPRP2 (pancreatic lipase related protein 2 (gene/pseudogene))
- PPIA (peptidylprolyl isomerase A)
- PPP4C (protein phosphatase 4 catalytic subunit)
- PTGDR (prostaglandin D2 receptor)
- PUM2 (pumilio RNA binding family member 2)
- RARB (retinoic acid receptor beta)
- RBM48 (RNA binding motif protein 48)
- RNF19A (ring finger protein 19A, RBR E3 ubiquitin protein ligase)
- TBL1Y (transducin beta like 1 Y-linked)
- ULK2 (unc-51 like autophagy activating kinase 2)
- ZNF783 (zinc finger protein 783)
- ZNF787 (zinc finger protein 787)
- ZNF79 (zinc finger protein 79)
- ZNHIT2 (zinc finger HIT-type containing 2)
- ZNHIT3 (zinc finger HIT-type containing 3)
- ZNHIT6 (zinc finger HIT-type containing 6)

Gene set: CPC016 SKB 24H-guggulsterone-10.0
